Organism: Mus musculus
Source: Enrichr library RNAseq Automatic GEO Signatures Mouse
Set type: genes differentially expressed between conditions of a GEO RNA-seq study

Up-regulated or higher (250):
Grn, C1qb, Tlr13, Bco2, Rgs2, Tapbp, Gna15, Lilra5, Fcrl2, BC035044, Ncf1, Aif1, Ccr5, Il17ra, Crybb1, Nfatc1, Arhgdib, H2-Ob, Il6, Ncf4, H3f3a, Selenof, Selenop, Fam167b, Ly6e,
Hexa, P2ry12, Trpc4ap, Adgrg1, Fcrl1, Clec5a, Cyba, Bzw1, Cttnbp2nl, Gm10123, Rhoa, Tmsb4x, Ubl3, Ubc, Efhd2, Tlr2, Akr1a1, Mapk14, Frmd4b, Epsti1, Cnbp, Cd300c2, Atp6ap1, Tyrobp, Lamp1,
Arpc1b, Capza2, Arhgap5, Hnrnpf, C1qc, Cnot8, Itm2b, Lyn, Otulinl, Pttg1ip, Btg1, Capza1, Ctsl, Serp1, Lpcat2, Slc29a3, Btk, Stx7, Cryba4, Serpine2, Cmtm6, Laptm5, Fcgr3, Rgs10, Ftl1,
Gns, Tnfrsf21, Sh3tc1, Plxnb2, Prdx1, Hcls1, mt-Nd4l, Atp6v0a2, Actb, Tlr12, Anxa3, P2ry13, Actr3, Cfh, Gpr155, Sft2d1, Rpn2, Dnm2, Daglb, M6pr, Elmo1, Flcn, Csnk1d, Man2b1, Siglech,
Slc44a2, Adam10, H2-DMb1, Nucb1, H2-D1, Tm6sf1, Cd14, Icam1, Hexb, Tmed2, Bin1, Plek, Rnf13, Cd81, Scamp2, Timp2, Prmt2ip, Tpm3, Cst3, Serinc3, Tmem119, Pdia3, Itgb1, Pdia6, Sdcbp,
Ctsa, Snx5, Adgre1, Itgb5, Stat6, Rab7, Prex1, Pip4p1, Ctnnb1, Prkcd, Sgpl1, Snx18, Abhd12, Pfn1, Dock10, Mapre1, Selplg, Arl6ip1, Gm19680, P4hb, Klf3, Pon3, Cyrib, Slc11a1, Ifngr2,
Hmgb1, Cx3cr1, Cd37, Mafb, Coro1a, Stt3a, Itgam, Ptprc, Sh3glb1, Ctss, Ppia, Ccl2, Slc39a4, Actg1, Acp2, Amfr, Capzb, Trf, Alox5ap, B2m, Tbxas1, Golm1, Unc93b1, Ppt1, Ctsc,
Fcer1g, Pld4, Vav1, Csf1r, Rnf167, Lamp2, Arpc2, Tpp1, Pacsin2, Lgmn, Plxdc2, 9530068E07Rik, Mertk, Sft2d2, Ptgs1, Gpr34, Rap1b, Rps6ka1, Hvcn1, Sgk1, Gdi2, Ctsb, Sirpa, Cdc42, Sqstm1,
Lilrb4a, Ugt1a7c, Asah1, Cd48, Nek7, Phf11b, Inpp5d, Srgap2, Epb41l2, Rab20, St3gal6, Camk1, Mgat1, Copa, Mcm3, Rnf130, Sparc, Edem1, Lair1, Cd164, Ywhaq, Tmem59, Ctsd, Hspa5, Arpc5,
Ccl6, Spi1, Cd33, Saraf, Tgfbr1, Rac1, Olfml3, Tnfrsf17, Cd52, Msn, Gm10273, Ivns1abp, Gnai2, Pip4k2a, Sh2b3, Rnase4, Cd68, Nfam1, Rnaset2b, Coro1b, Pde3b, Adam17, Zfp706, Pik3ap1, Psap

Down-regulated or lower (250):
2310022A10Rik, 4933427D14Rik, Aak1, Abcc8, Abhd2, Ablim3, Acin1, Actl10, Adamts3, Adgrb3, Afdn, Agrn, Ajap1, Ank2, Ankrd17, Ankrd45, Arhgap20, Arhgef12, Arpp21, Asxl3, Atp2b3, Baz1b, Bdp1, Bicd1, Birc6,
Bltp1, Bptf, Bsn, C77370, Cachd1, Cacna1b, Cacna1d, Cacna1e, Cacna2d3, Cacnb4, Cacng7, Cadps2, Camk2b, Ccdc88a, Cdc42bpb, Cdk8, Cdkl2, Cdon, Celf5, Chd3, Chd4, Chd6, Chd8, Chrna4, Clcn1,
Clip4, Cntn4, Cntn5, Cntnap3, Cntnap5c, Col12a1, Col16a1, Col19a1, Col24a1, Cplane1, Crebbp, Crhr1, Cspp1, Cxxc4, D130043K22Rik, Ddx17, Dlk2, Dmxl2, Dnah9, Dock3, Dot1l, Dpysl3, Dst, Elavl2, Ep400,
Epb41l1, Evc2, Fam135b, Fbn1, Fhip1a, Fmn2, Fnbp1l, Fras1, Gas7, Gm10097, Gm10118, Gm10134, Gm11242, Gm16353, Gm17131, Gm17132, Gm29013, Gm36858, Gm37515, Gm42669, Gm42785, Gm42927, Gm43517, Golgb1, Gpr158,
Gpr61, Gramd2a, Grik1, Grik3, Grin1, Grin2a, Grin3a, Grip2, Grm1, Grm8, Gucy1a1, Has1, Has3, Herc1, Htt, Huwe1, Igfn1, Il1rapl1, Iqsec1, Islr2, Itpr1, Kalrn, Kcna2, Kcnj6, Kcnk9,
Kcnma1, Kcnq3, Kcnt2, Kdm5d, Kmt2a, Kmt2d, Lmtk3, Lrch2, Lrrc7, Luc7l2, Luc7l3, Macf1, Map2, Mcc, Mdn1, Mei1, Mink1, Morc2b, Mprip, Muc6, Myo5b, Mypn, Myt1, Nbea, Nf1,
Nfat5, Nipal2, Nopchap1, Nrcam, Nrxn2, Ntrk3, Nvl, Opcml, Or2h1b, Pam, Paqr9, Pcdha11, Pcdha12, Pcdha5, Pcdha6, Pcdha9, Pcdhac1, Pcdhga6, Pcsk1, Pde9a, Pecam1, Phactr1, Pi4ka, Plxna2, Pou6f2,
Ppp1r12a, Ppp1r14c, Prrc2a, Prrc2b, Prrc2c, Ptpn3, Ptprn2, R3hdm1, Rabgap1l, Rad51ap2, Raph1, Rbm24, Rgs7, Rimbp2, Rspo3, Satb1, Scn2a, Scrt1, Septin11, Sertad4b, Setd5, Sfpq, Shank3, Slc35f3, Slc44a5,
Slc4a3, Smg1, Snhg11, Socs2, Sorcs2, Spata31f1b, Spata31f1d, Sphkap, Sptan1, Srrm2, Sstr3, Strbp, Stxbp5l, Syne1, Tafa2, Tcf20, Tchh, Tdrd5, Thbs3, Tmem178b, Tmem200a, Tmem63c, Tmem72, Tnrc6c, Trhde,
Trio, Trpc3, Trrap, Ttc3, Ttn, Tulp1, Ube2u, Ube3a, Ubr5, Unc13a, Unc13b, Usp34, Vezt, Vmn1r-ps63, Vps13d, Vstm2b, Vwc2l, Xirp2, Ylpm1, Zdbf2, Zdhhc22, Zfp462, Zfpm2, Zfr2, Zkscan16

Gene list: Entrainment Binds Higher Order GSE115244 5
Study: GSE115244
